Organism: Homo sapiens
Source: Enrichr library LINCS L1000 Chem Pert
Set type: genes differentially expressed after treatment with a drug or compound
Resource: https://clue.io/

Up-regulated or higher (96):
- ADCY9 (adenylate cyclase 9)
- ADRA1A (adrenoceptor alpha 1A)
- ADSL (adenylosuccinate lyase)
- AGRN (agrin)
- ALG8 (ALG8 alpha-1,3-glucosyltransferase)
- ALMS1 (ALMS1 centrosome and basal body associated protein)
- APAF1 (apoptotic peptidase activating factor 1)
- ASPH (aspartate beta-hydroxylase)
- ATP6V0A1 (ATPase H+ transporting V0 subunit a1)
- AURKA (aurora kinase A)
- BBIP1 (BBSome interacting protein 1)
- CCDC81 (coiled-coil domain containing 81)
- CCND2 (cyclin D2)
- CCT8 (chaperonin containing TCP1 subunit 8)
- CDH6 (cadherin 6)
- CGA (glycoprotein hormones, alpha polypeptide)
- CIB2 (calcium and integrin binding family member 2)
- CPNE6 (copine 6)
- DCAF11 (DDB1 and CUL4 associated factor 11)
- DOCK9 (dedicator of cytokinesis 9)
- DTNA (dystrobrevin alpha)
- EI24 (EI24 autophagy associated transmembrane protein)
- EPS8L2 (EPS8 signaling adaptor L2)
- ESR1 (estrogen receptor 1)
- FAXDC2 (fatty acid hydroxylase domain containing 2)
- FEN1 (flap structure-specific endonuclease 1)
- FPGS (folylpolyglutamate synthase)
- FUT9 (fucosyltransferase 9)
- GAPDH (glyceraldehyde-3-phosphate dehydrogenase)
- GPR161 (G protein-coupled receptor 161)
- HAVCR1 (hepatitis A virus cellular receptor 1)
- HTR5A (5-hydroxytryptamine receptor 5A)
- IER3IP1 (immediate early response 3 interacting protein 1)
- IFNAR1 (interferon alpha and beta receptor subunit 1)
- IL12A (interleukin 12A)
- IL16 (interleukin 16)
- IMPG1 (interphotoreceptor matrix proteoglycan 1)
- INF2 (inverted formin 2)
- INVS (inversin)
- ITGA8 (integrin subunit alpha 8)
- ITGB3 (integrin subunit beta 3)
- ITSN1 (intersectin 1)
- KARS1 (lysyl-tRNA synthetase 1)
- KDM4A (lysine demethylase 4A)
- KDM4C (lysine demethylase 4C)
- KIF1B (kinesin family member 1B)
- KLK13 (kallikrein related peptidase 13)
- LDLRAP1 (low density lipoprotein receptor adaptor protein 1)
- LETM1 (leucine zipper and EF-hand containing transmembrane protein 1)
- LGR4 (leucine rich repeat containing G protein-coupled receptor 4)
- LILRA6 (leukocyte immunoglobulin like receptor A6)
- LIMCH1 (LIM and calponin homology domains 1)
- LOXL2 (lysyl oxidase like 2)
- MAPK14 (mitogen-activated protein kinase 14)
- MAPRE3 (microtubule associated protein RP/EB family member 3)
- MARF1 (meiosis regulator and mRNA stability factor 1)
- MARS1 (methionyl-tRNA synthetase 1)
- MPP3 (MAGUK p55 scaffold protein 3)
- NCAM1 (neural cell adhesion molecule 1)
- NCKAP1 (NCK associated protein 1)
- NEMP1 (nuclear envelope integral membrane protein 1)
- NEUROD6 (neuronal differentiation 6)
- NR0B1 (nuclear receptor subfamily 0 group B member 1)
- NR0B2 (nuclear receptor subfamily 0 group B member 2)
- NR3C1 (nuclear receptor subfamily 3 group C member 1)
- NR3C2 (nuclear receptor subfamily 3 group C member 2)
- PARD3 (par-3 family cell polarity regulator)
- PHC1 (polyhomeotic homolog 1)
- PLCE1 (phospholipase C epsilon 1)
- PNMA2 (PNMA family member 2)
- PPFIBP2 (PPFIB scaffold protein 2)
- PPIA (peptidylprolyl isomerase A)
- PRDM5 (PR/SET domain 5)
- PRR16 (proline rich 16)
- PTMA (prothymosin alpha)
- RETSAT (retinol saturase)
- RNF34 (ring finger protein 34)
- SIGLEC8 (sialic acid binding Ig like lectin 8)
- SLCO5A1 (solute carrier organic anion transporter family member 5A1)
- SPICE1 (spindle and centriole associated protein 1)
- TADA3 (transcriptional adaptor 3)
- TAFAZZIN (tafazzin, phospholipid-lysophospholipid transacylase)
- TANK (TRAF family member associated NFKB activator)
- TAPBPL (TAP binding protein like)
- TBC1D1 (TBC1 domain family member 1)
- TCF3 (transcription factor 3)
- TCTA (T cell leukemia translocation altered)
- TEAD3 (TEA domain transcription factor 3)
- TG (thyroglobulin)
- TM4SF1 (transmembrane 4 L six family member 1)
- TMEM62 (transmembrane protein 62)
- TRAPPC6A (trafficking protein particle complex subunit 6A)
- WFDC8 (WAP four-disulfide core domain 8)
- ZBTB24 (zinc finger and BTB domain containing 24)
- ZFAND5 (zinc finger AN1-type containing 5)
- ZNF195 (zinc finger protein 195)

Down-regulated or lower (178):
ADAMTSL3, ABLIM1, CASP3, NUP93, CSNK2A1, BSPRY, GABRB2, CYP20A1, SLC25A14, ADAMTS2, CCNT2, SLC38A6, ANKRD12, SOX11, CORO1A, HIVEP2, DNAI2, DGKZ, CD81, IGHM, CCR9, EXOC3, DAXX, CASP6, LIPA,
CYP4A11, ELMO1, APOO, GJB1, CLDN11, TMCO1, POU5F1P4, TSR3, ARPP19, C5, CACYBP, FKBP4, KLHL21, CRHR1, SMNDC1, DNAL4, GID4, NMT1, DDIT4, TCAF1, CASKIN2, FDFT1, ACAP1, EGFR, HROB,
ARHGEF7, PLXNA1, CD163, FAM163A, ANXA11, NNT, CENPC, CSNK1A1, CD6, CDK11A, CNTLN, FUT3, A1CF, DAG1, CAV2, DDR1, CTRL, AQP4, PSPH, SIKE1, VPS28, CTF1, AFM, GUCA1A, CA4,
DBI, ATP2C1, CYBA, SH3BP5, PSMD2, NOP16, DR1, HDGFL3, MELK, ACTB, GLUL, HDAC6, DDX19A, DAB2, ADH5, GOLGA2, RAC2, FFAR3, AOAH, HFE, NPEPL1, DUS2, JADE2, CAPN1, DCAF7,
RFPL2, CEP83, AMDHD2, FFAR2, DNM1, HLA-C, AOC4P, ARPC2, SPAG7, ANGPTL2, FAM13A, BMAL2, DOC2B, PPP1R17, COL9A2, CYP3A43, CCNF, PSME2, ACRV1, RPN1, CHI3L1, ZNF586, IGFBP1, BCAT2, EIF4A2,
GOSR1, MNAT1, ENTREP3, ARHGAP25, GNAS, FGA, ARF1, SKIC2, USP14, CTSH, APEH, CREB1, ACADL, KCTD12, GNAI3, APOE, EML3, ABCF1, RXYLT1, CCNL1, ALOX12, CWH43, GALNS, FXYD5, JMJD6,
BMP15, ATP6AP2, EXTL3, IL1B, ICAM3, NREP, BAIAP2, METRN, EGR4, CNTN5, FGL1, CALU, ATG9A, ARHGEF40, BNC2, YJU2, HSPH1, BTG3, TMEM97, HBS1L, DNAJA3, CREB3L1, ABRAXAS2, FGF6, ESR1,
CYLD, SLC52A1, CYP27B1

Gene set: CPC009 HEPG2 6H-BRD-K26304855-10.0
